Gene set: Triclosan_SW 1271
Species: Homo sapiens
Database: Harmonizome dataset Tahoe Therapeutics Tahoe 100M Perturbation Atlas
Description: Triclosan perturbation in SW 1271 cell line (Tahoe Therapeutics)
Set type: drug perturbation
Association: gene-drug perturbation associations by differential expression of gene following drug perturbation
Measurement: gene expression by RNA-seq

Increased expression (100):
ANXA1 PLOD2 RIGI ANO6 PHLDB2 NAMPT MAP3K5 RPL31 B2M BASP1 CD55 MAPK8 IL1RAP SMAD3 DGKD PERP BICD1 CREBRF ARHGAP12 SQSTM1 ZNF638 APPBP2 TM9SF4 DSTN ESYT2
CEP290 PSD3 PTPRM MDGA2 CEMIP2 SP100 FNDC3A BRWD3 PDE10A TGFBR1 DSCAM P3H2 BIRC3 RPS27A CYP1B1 PDE4D GIGYF2 CERK MBNL2 STC1 HLA-A RND3 SLC7A11 JMJD1C KAT6B
RNF19A LAMC2 SSBP2 KAT2B LAMB3 RPL14 ZC3H15 IFRD1 DCP2 SH3KBP1 TXNIP LYSMD3 AHR RPL23 PDIA3 IFI44 GADD45A AREG ANXA5 MPC1 EGR1 LRRC49 BOD1L1 ASPH FOS
EDEM1 HMBOX1 BRWD1 TMF1 ATP6V1C1 GNPDA1 SINHCAF SLC25A37 NALF1 FAM3C PM20D1 SFTPA2 BSDC1 MACROD2 RANBP2 ISG15 COL5A2 DHRS7 ARHGAP21 NFE2L1 NOL3 ATP6V1A NTN4 CCND1 ST3GAL6

Decreased expression (100):
GAPDH, VIM, FNDC3B, CD44, TMSB10, LDHA, TAS2R14, ERBIN, LOC112694756, RBM39, ITCH, UACA, AHNAK, POTEF, PKM, TOP2A, WAC, IQGAP1, SVIL, ZBTB20, ANKRD11, AKAP12, CENPF, MAP4K4, ERC1,
ITGB1, TANC2, PARD3, HNRNPA2B1, GOLGA4, APBB2, PHF20, VDAC1, RBPJ, N4BP2L2, FMNL2, NKTR, TRPC4AP, KCNMA1, DST, VMP1, ASXL1, RALY, MYH9, PUM2, SPAG9, CSNK1A1, LMO7, TRIP12, ETS1,
TPM4, NCAPD2, SNX14, MBNL1, TPX2, AKAP13, FMN1, FUS, PITPNC1, ACTN1, STK24, TAF1D, PTPN14, MACF1, GSK3B, INTS6, SEPTIN9, NFAT5, THSD4, PRRC2C, YWHAZ, CBFA2T2, PTMA, MCL1, SERPINE2,
BIRC6, MAPKAP1, PPFIBP1, DOCK4, DYNC1H1, SMURF2, AFF4, UBR5, SETD5, GLS2, ANKRD28, UBE2K, TM4SF1, CCDC50, AKAP10, DLGAP4, CLTC, GPATCH2L, LIMS1, ZSWIM6, AGAP1, RB1CC1, RRBP1, ATM, ANKIB1
